# STK3 knockdown 96h HT29

Organism: Homo sapiens
Source: Enrichr library L1000 Kinase and GPCR Perturbations
Set type: genes differentially expressed after knockdown, knockout, mutation or overexpression of the named gene
Resource: https://clue.io/

Up-regulated or higher (300):
DLGAP1 CACTIN LOC220077 ZNF410 LYZL6 GEMIN7 SCARB1 KIF2C IL17A SERPINA3 RBMY2FP GDF11 EEF1A1 RPS19 DELEC1 RIMS2 GSC2 TRMT44 VENTXP1 TNP2 PRDM10 ST6GALNAC2 FOXB1 PLA2G2E MAP1LC3C
HES2 RPL23A TBX6 HTR7 PSMD9 ZNF355P RFX3 HAAO BTBD7 RPP38 TEX28 PRLR COPB2 TOMM34 TTLL5 SOX14 ACTG1 PCDHA2 TTC22 PCDHGA11 FBXW10B SCAND1 LAMA1 KRT36 KIAA1661
KCNJ14 IMPG1 SNW1 ETV3 DRAP1 TIGD6 TECTA SAA3P ADRA1A OR2F2 LOC57399 KLHL35 GRM1 H2BC3 KLF12 AVPR1A POLL PRMT2IP LINC00588 AKIRIN2-AS1 OGFOD2 SIPA1L3 BECN1 TAAR3P MLYCD
DECR1 MTRF1L ADRA1B ID2B NHERF2 CYLC1 CEP164 CDKL5 PIK3R4 CDC14A PAPOLG TP53BP1 NR2C1 OR1F2P SLC52A1 MT4 INPP1 H2BC11 WDR25 PEF1 FETUB KIAA1654 PCDHA5 ABCC8 NR2E3
PDX1 E2F2 FCGR1A RAB40A MCF2 GDNF MYH15 PKD2L2 SOX1 HSD17B10 PPP1R37 NUDT18 LY6G6E MUSK LDLR PCID2 UBXN1 ZNF41 PPIA OR10C1 STAM2 LGALS8 ADAM3A CYP3A43 ZNF324B
MIP MYCNOS TPT1P8 CABP2 SFRP5 MNX1 FLJ20712 NPAS1 CBX8 AGBL3 ATP11A GFM1 PPARA PAK4 MOS MAP2K5 CDKL1 TRBV10-2 FOXL1 LILRP2 SMG7-AS1 RPLP0 RAB9BP1 GLRA3 LOC1720
TIAL1 BMP8A ANKLE2 HCN4 XCR1 CCNH PRICKLE3 RPS6 GPR68 ZFHX2 SLC25A4 LRRC8D OR2F1 ZNF407 OPN1SW GCGR OXA1L RAD21L1 HCRTR1 TRMO SPATA6L NAA60 PIN1P1 SDHB ADAMTS8
H1-1 PPP2R5A ZNF780B NRDE2 ZNF225 TM2D1 TRIM62 RPS10 STAP2 SPATA31F2P DRD3 FGF22 OR7C1 KIF20A SLC4A10 CCAR2 ADCY8 ADAM18 OR3A2 COL19A1 AP4E1 MAGEB3 LOC100507630 ASIP NXF2
LOC145678 STK38 PRKAG2 TEF FOXD3 GPR135 NAG18 GPR50 ABCB11 MGAT5 ASIC3 CACNA1G ATXN3L TAPT1 IFT54 FAM13C CTAGE11P RS1 LENEP PCYT1B KIR3DX1 LBX1 HTR1A IFNA8 LPAL2
H1-5 MAP4K2 SPG21 H2BC14 H3C11 LOC100130741 HOXA6 CYP2A7P1 PI4KB BTRC PRDM9 PRDM16 NCR1 BFSP2 FLJ13224 POFUT1 ASCL2 BRSK2 MARCHF5 RBBP9 PCDHA3 TMEM53 CCT8L2 RPS3A FLT4
ELOA2 CACNG5 NR3C1 TNNI3K PACC1 AFDN ANKRD55 MBL1P MKNK1 PACSIN3 THPO KCNH6 CHRNB3 GYPE PRKG2 DHRS12 H3C2 ECD DNTTIP2 TSPAN2 LOC100287483 PRDM13 STXBP2 LOC100131298 CATR1
NECTIN1 P2RX3 EXOSC4 UBE3B NFKBIB TPT1 AXIN1 KRTAP9-9 ASB4 LIG4 SUV39H1 TRPC7 ZXDB BRD8 SIRT4 P2RX2 INVS IRGC KIF25-AS1 PDE12 OPRM1 CXCL2 TBC1D22B MSH4 CHRNB4

Down-regulated or lower (300):
PSMC5, CALU, URB2, RPS23, ST3GAL4, CHD2, SPTBN5, TMEM109, TOPBP1, SMYD5, PCDHB1, PRCP, RAB3GAP2, PFDN6, ZFYVE9, RPA1, HYDIN, MBOAT7, KRT37, FANCA, SRC, CAB39, CD320, GPATCH4, BEAN1,
IFNA7, MC5R, OR7C2, RECK, MED13, SPDEF, CDC5L, ATXN8OS, GNPDA1, PARP1, IQSEC3, SLC22A11, EIF4ENIF1, OR10H3, CCDC177, CHRM5, STRADA, LBR, TMEM161A, IL25, ADGRE3, RBM34, C22orf46P, KIAA0509, GFER,
RPS28, NF1, METTL2B, CCND3, RPL32, POU6F1, ZNF287, KIFBP, KLHL18, SCAND2P, ADAM30, ULK4, FASLG, ZNF816, IQCB1, JPT2, WDR48, ZNF764, KCNJ5, TBXA2R, METTL16, RSPH6A, KDM5C, USP1, TAS2R8,
IL5RA, RPS14, CSTF1, CCT7, LOC399491, FAM114A2, PTGIR, EPHA5, CACNG2, CLOCK, OR1F1, MS4A5, CRELD2, DNPEP, FOXN3-AS2, GABARAPL3, DMC1, RGS7, KRTAP2-4, HEYL, AKAP1, AURKB, GNAT2, HDAC3, NKX3-1,
CHRNE, TIMELESS, ACD, DNAH3, RBPJL, FGF6, QPCTL, FNDC8, LOXL1, GTPBP3, FRAS1, CCDC85B, LGI2, MANF, CCDC30, ICMT, PLEKHM2, RNH1, RNF216, UNC5C, KCNQ3, RRH, STXBP5L, MTHFD2, HNRNPR,
PDGFB, LZTS1, TOP3A, NCAPH2, GRK2, TMEM63A, INKA2, SACM1L, TRAF2, FGF16, LOC100287590, FAM182B, POLR1C, H2AX, CASP3, ZNF335, MAP2K4, SYN3, IARS2, BPY2, CHMP4A, SCN4A, PAX4, ASIC4, GPR176,
TBX4, DNASE1L2, PAOX, CDT1, MYBL2, MUC1, SNTB2, MRPL19, CCDC92, RUNX2, HCG4B, FEN1, PPARD, PGM1, TCOF1, RAD51, EXOG, OR2B2, FAM66D, AIPL1, RPL39, CAMK2A, AGGF1, MCM3, MED18,
DIAPH2-AS1, KLF8, TRAIP, DNAJC9, MCUR1, DAG1, STUB1, E2F1, PSIP1, MAGEC3, HNRNPUL2, RGSL1, TNPO2, CHAF1A, OR1A2, GRM3, TACO1, OR7A10, DDX11, OTUB1, CHAF1B, G3BP1, GATA2, NCAPD3, U2AF2,
CABP5, DAB1, GTSE1, CENPO, CNGB1, MPP3, CRYBB3, CRYGB, NEIL3, RASGRF1, ZNF614, AMOT, PDE1B, PYCR1, EGF, GML, CCDC40, PPIL2, UBE2C, IFNW1, RAD51D, SYT12, TAS2R4, CHEK2, MRPS16,
NUDT9, RPSA, WASHC5, SPINT3, RMND5B, APPBP2, TAF6L, TBPL1, CPNE3, DSN1, DLGAP2, C3orf36, DVL2, MCM4, PIDD1, HRH4, MAPK11, ELAC1, TAS2R16, H4C4, SLC22A13, TBC1D29P, TEDC2, CTDSPL, NPR2,
COLQ, CALCR, RIPPLY3, WDR59, DUS2, SEMA7A, SEMA4F, RPL37, PRO2012, LSM14B, FSCN3, ALKBH4, MRM2, PPIC, PHAF1, BRCA2, DRG2, ERCC8, DENND2D, TUBGCP4, DGCR5, PRDM5, NYX, RECQL5, PRMT7,
PPAN, TFAM, PSKH1, RBFOX2, B4GALT7, KIAA1614, DFFB, C2CD2, ACVR1B, IFNA4, ZNF74, DLD, ISOC1, MAT2A, DUX1, E2F4, MYO3A, BRD7P3, CAMKK2, OTOR, PSMC3IP, ZNF280B, ERC1, FBXO41, AGAP2
